# Effects Cop1 Microglia Vivo GSE145445 1

Organism: Mus musculus
Source: Enrichr library RNAseq Automatic GEO Signatures Mouse
Set type: genes differentially expressed between conditions of a GEO RNA-seq study

Up-regulated or higher (250):
1600014C10Rik, 4930523C07Rik, Abcd2, AC132444.1, Adam8, Adap1, Adar, Adgrg5, AI607873, Alox5, Anxa2, Anxa3, Apoe, Arl5c, Ascl2, Atp1a3, Axl, B2m, BC094916, Bcl2a1a, Bcl2a1d, Bst2, C3, C3ar1, Capg,
Ccdc102a, Ccl12, Cd101, Cd22, Cd244a, Cd300lf, Cd44, Cd52, Cd69, Cdca7l, Ch25h, Chst12, Clec7a, Cmpk2, Cnbd2, Cnr2, Col14a1, Csf2ra, Csf2rb, Csf3r, Cst7, Ctse, Cxcl10, Cxcl16, Cxcl9,
Cxcr2, Cyb5r1, Cybb, Cyp4f18, Dennd2b, Dgkz, Dhx58, Dipk2a, Dna2, Dock6, Dpy19l1, Eef2, Egln3, Eif2ak2, Enpp4, Ethe1, Fam20c, Fcgr2b, Fgl2, Flt1, Fn1, Foxn2, Fth1, Galnt3, Galnt9,
Gapdh, Gbp2, Gbp3, Gbp6, Gcnt2, Gm10359, Gm12250, Gm12671, Gm7336, Gnptab, Gpi1, Gpr65, Gpr84, Gsto1, Gvin3, H2-D1, H2-DMa, H2-DMb2, H2-K1, H2-Q5, H2-Q6, H2-Q7, H2-T22, H2-T23, Haao,
Haus8, Helz2, Hk2, Cpd, Hs3st3b1, Id1, Ifi204, Ifi206, Ifi209, Ifi211, Ifi213, Ifi27l2a, Ifi30, Ifi44, Ifih1, Ifit1, Ifit2, Ifit3, Ifit3b, Ifitm1, Ifitm3, Igsf6, Iigp1c, Il15ra, Il17ra,
Il18rap, Il1rn, Il4ra, Irak2, Irf7, Irgm1, Isg15, Itgal, Itgax, Itgb2, Jaml, Kcnj12, Klrg2, Lcn2, Lgals3bp, Lilra5, Lilrb4a, Limd1, Lrrc3, Lsp1, Ly9, Man2a1, Mapkapk2, Me3, Miga1,
Milr1, Mmp2, Mocos, Ms4a4c, Mx1, Nampt, Nat8l, Nceh1, Niban1, Nlrc5, Notch4, Nuak2, Oas1a, Oas1g, Oas2, Oasl1, Oasl2, P2rx4, Parp9, Pfkfb4, Pgd, Pgghg, Phf11a, Phf11b, Phf11d,
Pilra, Pilrb1, Plaur, Pml, Pram1, Prkcb, Prr5l, Psat1, Pstpip1, Ptgfrn, Ptpru, Rab44, Rassf3, Rbms1, Rftn1, Ripor2, Rnase6, Rnf213, Rpl13, Rpl32, Rsad2, Rtcb, Rtp4, Scimp, Sdc3,
Serp1, Sh2d6, Siglec1, Slamf8, Slc11a1, Slc15a3, Slc2a6, Slfn2, Slfn5, Slfn8, Smim3, Soat1, Sorl1, Sp100, Sp110, Sp110-ps2, Sp140l2, St8sia4, Stat1, Stat2, Tap1, Tarm1, Tbc1d8, Tgtp2, Tln2,
Tlr2, Tmem154, Tmem268, Tmpo, Tnfsf13b, Tnfsf8, Tor3a, Tpst1, Treml2, Treml6, Trex1, Trf, Trib1, Trim30a, Trim34a, Trpm2, Tspo, Tuba1c, Tuba4a, Ube2l6, Usp18, Vcam1, Vps13c, Xaf1, Zbp1

Down-regulated or lower (250):
Abcb4, Actn1, Adamtsl2, Adgre1, Adgrg1, Adtrp, Ajuba, Ak1, Angptl7, Ano7, Apobec2, Arhgef10l, Arhgef40, Arl1, Armc3, Asb10, Bank1, Basp1, Bbs9, Bend5, Bend6, Bhlhb9, Bin1, Bin2, Blnk,
Cables1, Calm2, Camk1, Cask, Casp8, Ccdc162, Ccdc90b, Ccl6, Ccl9, Cd164, Cd276, Cd300a, Cd79b, Cd80, Cdc42ep1, Cdh23, Cdk2ap1, Cdk5r1, Cfap74, Chn2, Chst7, Chst8, Cib1, Ckb, Clcf1,
Clgn, Cln8, Cmtm6, Col6a3, Crybb1, Csad, Csmd3, Cst3, Cx3cr1, Cxxc5, Cyfip1, D630045J12Rik, Ddah2, Dennd10, Dok3, Duoxa1, Ecscr, Eef2k, Eepd1, Entpd1, Ets1, Etv5, Eva1a, Evi2a, F11r,
Fads1, Fam72a, Fchsd2, Fcrl2, Fcrl1, Gabbr1, Gal3st4, Gclc, Gimap1, Gimap5, Gimap6, Gimap9, Gm10251, Gm10384, Gm13889, Gm3029, Gm43720, Gp9, Gpr137b, Gpr155, Gpr165, Gpr34, Gprasp2, Gspt1, Gtf2h2,
H1f0, Hbegf, Hcfc2, Hfe, Hnmt, Hpgds, Hsf2bp, Hspb3, Ifi27, Il6st, Il7r, Itga6, Jam2, Jam3, Kcnd1, Kcnk12, Kcnk13, Khdrbs3, Klf3, Klhdc8b, Klhl23, Klrd1, Lag3, Ldlrad4, Lgi4,
Lpar6, Lpcat3, Lrrc39, Lrrc75a, Ltc4s, Lypd6, Lzts2, Maged1, Maged2, Gck, Marcks, Med12l, Med22, Mex3b, Mgll, Mlph, Mmp15, Mmp28, Mpi, Mtfr1l, Mycl, Mylip, Mymk, Myo18b, Myo1b,
Myo1d, Nav3, Ncaph, Ncs1, Nek6, Neurl1a, Npl, Nsmce1, Numb, Olfml2b, P2rx1, P2ry10b, P2ry12, P2ry13, Pacc1, Papss1, Parp16, Pecam1, Phyhd1, Picalm, Pid1, Plcd1, Plod1, Pmepa1, Ppm1l,
Ppp1r26, Prkab1, Ptafr, Ptger3, Pmp22, Rab31, Rab3il1, Rab6b, Rapsn, Rasgrp3, Rgl1, Rgs10, Rgs7bp, Rhoh, Rin2, Rnase10, Rtn4rl1, S1pr1, Sall1, Scn1b, Scoc, Sec16b, Selenop, Sema4b, Sema6d,
Serpine2, Serpinf1, Sesn1, Sgk1, Sh3bp5, Siah1a, Sirpa, Slc2a8, Slc36a2, Slc39a12, Slc40a1, Slc5a10, Slco2b1, Smim1, Smim10l2a, Snn, Snx6, Sox4, Sparc, Spns3, Spry1, Srgap2, St6gal1, Styxl2, Sv2a,
Thrsp, Thsd1, Tlr13, Tmc7, Tmem100, Tmem144, Tmem204, Tmem263, Tmem44, Tmem52, Tnfrsf13b, Tnfrsf17, Tom1l1, Tpbgl, Trp53i11, Tuba1a, Tubb2b, Upk1b, Usp2, Vangl1, Vstm4, Ykt6, Zdhhc14, Zfp36l1, Zfp691

Study: GSE145445
